Sivelestat (sodium tetrahydrate)_PANC-1
Homo sapiens, Harmonizome dataset Tahoe Therapeutics Tahoe 100M Perturbation Atlas

Sivelestat (sodium tetrahydrate) perturbation in PANC-1 cell line (Tahoe Therapeutics)

Set type: drug perturbation
Association: gene-drug perturbation associations by differential expression of gene following drug perturbation
Measurement: gene expression by RNA-seq

Increased expression (100):
- KCNMA1 (potassium calcium-activated channel subfamily M alpha 1)
- AKAP12 (A-kinase anchoring protein 12)
- VCL (vinculin)
- TRIO (trio Rho guanine nucleotide exchange factor)
- DST (dystonin)
- FNDC3B (fibronectin type III domain containing 3B)
- MACF1 (microtubule actin crosslinking factor 1)
- UACA (uveal autoantigen with coiled-coil domains and ankyrin repeats)
- SDK1 (sidekick cell adhesion molecule 1)
- SEPTIN9 (septin 9)
- SMAD3 (SMAD family member 3)
- TBC1D8 (TBC1 domain family member 8)
- THSD4 (thrombospondin type 1 domain containing 4)
- ACTN4 (actinin alpha 4)
- IMMP2L (inner mitochondrial membrane peptidase subunit 2)
- ASPH (aspartate beta-hydroxylase)
- ITGA2 (integrin subunit alpha 2)
- ERRFI1 (ERBB receptor feedback inhibitor 1)
- SLC35F3 (solute carrier family 35 member F3)
- CD44 (CD44 molecule (IN blood group))
- PITPNC1 (phosphatidylinositol transfer protein cytoplasmic 1)
- JMJD1C (jumonji domain containing 1C)
- AKT2 (AKT serine/threonine kinase 2)
- WWTR1 (WW domain containing transcription regulator 1)
- AHNAK (AHNAK nucleoprotein)
- EGFR (epidermal growth factor receptor)
- PTK2 (protein tyrosine kinase 2)
- ITGB1 (integrin subunit beta 1)
- KCNQ5 (potassium voltage-gated channel subfamily Q member 5)
- HNRNPA2B1 (heterogeneous nuclear ribonucleoprotein A2/B1)
- RTN4 (reticulon 4)
- AFAP1 (actin filament associated protein 1)
- PLEKHG2 (pleckstrin homology and RhoGEF domain containing G2)
- PDE10A (phosphodiesterase 10A)
- MYH9 (myosin heavy chain 9)
- RERE (arginine-glutamic acid dipeptide repeats)
- LPP (LIM domain containing preferred translocation partner in lipoma)
- MYOF (myoferlin)
- PHLDA1 (pleckstrin homology like domain family A member 1)
- SLC4A7 (solute carrier family 4 member 7)
- MCL1 (MCL1 apoptosis regulator, BCL2 family member)
- ANKRD11 (ankyrin repeat domain 11)
- RAD51B (RAD51 paralog B)
- AGAP1 (ArfGAP with GTPase domain, ankyrin repeat and PH domain 1)
- TNS3 (tensin 3)
- PLOD2 (procollagen-lysine,2-oxoglutarate 5-dioxygenase 2)
- ITGAV (integrin subunit alpha V)
- PTPN14 (protein tyrosine phosphatase non-receptor type 14)
- LDHA (lactate dehydrogenase A)
- EXT1 (exostosin glycosyltransferase 1)
- ATXN1 (ataxin 1)
- CARD18 (caspase recruitment domain family member 18)
- CDK19 (cyclin dependent kinase 19)
- CRIM1 (cysteine rich transmembrane BMP regulator 1)
- MED13L (mediator complex subunit 13L)
- ANO6 (anoctamin 6)
- HSP90B1 (heat shock protein 90 beta family member 1)
- ITPR2 (inositol 1,4,5-trisphosphate receptor type 2)
- IGF1R (insulin like growth factor 1 receptor)
- EIF4G2 (eukaryotic translation initiation factor 4 gamma 2)
- TRIP12 (thyroid hormone receptor interactor 12)
- MAP1B (microtubule associated protein 1B)
- HIVEP3 (HIVEP zinc finger 3)
- ASAP1 (ArfGAP with SH3 domain, ankyrin repeat and PH domain 1)
- RNF220 (ring finger protein 220)
- VMP1 (vacuole membrane protein 1)
- EXOC4 (exocyst complex component 4)
- MEF2A (myocyte enhancer factor 2A)
- SMYD3 (SET and MYND domain containing 3)
- PRELID2 (PRELI domain containing 2)
- UTRN (utrophin)
- RASAL2 (RAS protein activator like 2)
- EFNA5 (ephrin A5)
- RABGAP1L (RAB GTPase activating protein 1 like)
- ASAP2 (ArfGAP with SH3 domain, ankyrin repeat and PH domain 2)
- HUWE1 (HECT, UBA and WWE domain containing E3 ubiquitin protein ligase 1)
- EHBP1 (EH domain binding protein 1)
- APLP2 (amyloid beta precursor like protein 2)
- SBF2 (SET binding factor 2)
- MYO10 (myosin X)
- TTC28 (tetratricopeptide repeat domain 28)
- YAP1 (Yes1 associated transcriptional regulator)
- ADGRG6 (adhesion G protein-coupled receptor G6)
- SLC38A2 (solute carrier family 38 member 2)
- AKAP13 (A-kinase anchoring protein 13)
- APP (amyloid beta precursor protein)
- DDAH1 (dimethylarginine dimethylaminohydrolase 1)
- ARID1B (AT-rich interaction domain 1B)
- ARHGAP32 (Rho GTPase activating protein 32)
- NHSL1 (NHS like 1)
- NF1 (neurofibromin 1)
- TANC2 (tetratricopeptide repeat, ankyrin repeat and coiled-coil containing 2)
- ZNF644 (zinc finger protein 644)
- SPRED2 (sprouty related EVH1 domain containing 2)
- MSN (moesin)
- NAV2 (neuron navigator 2)
- IL6ST (interleukin 6 cytokine family signal transducer)
- DOCK1 (dedicator of cytokinesis 1)
- SPTBN1 (spectrin beta, non-erythrocytic 1)
- CD109 (CD109 molecule)

Decreased expression (100):
RPS16, VIM, GAPDH, PTMA, FBL, S100A6, RPL35A, RPLP1, FTL, ACTG1, RPLP0, TMSB10, RPLP2, RPS8, TAF1D, EIF1, RPS5, ZCCHC7, YBX1, MT2A, RPL12, RPS25, RPS12, TPT1, RPL26,
RPL28, RPS24, RPS3, ARL6IP1, RPL37A, S100A10, RACK1, RPL11, RPL8, RPS6, WDR45B, RPS14, RPS27A, NAP1L1, NPM1, RPL27A, RPL34, PSMC4, RPS2, DDIT4, SF3B2, GOLGA4, RPS21, RPL39, RPL36A,
RPS13, ADM, RPS19, HSPD1, NOP58, RPL37, RSL1D1, RPL30, NME2, CAVIN1, GNAS, SEPTIN7, LGALS1, RPS17, LOC102724023, RBM3, HSPA5, DRAP1, RPL36, RPL7, IFITM3, RPL35, NACA, FTH1, EIF3K,
RPL9, RLF, ASTN2, RPS28, RPS20, RPL23, KPNB1, HMGA1, S100A9, SUCO, RPL32, SRP54, NPR2, SERF2, MATR3, RPS27, RPL17-C18orf32, MLF1, RPS23, UBE2B, RPL38, CRABP2, COXFA4L3, RPS4X, B2M
